# Ixazomib_NCI-H1792

Organism: Homo sapiens
Source: Harmonizome dataset Tahoe Therapeutics Tahoe 100M Perturbation Atlas
Set type: drug perturbation
Association: gene-drug perturbation associations by differential expression of gene following drug perturbation
Measurement: gene expression by RNA-seq

Ixazomib perturbation in NCI-H1792 cell line (Tahoe Therapeutics)

Increased expression (100):
EFNA5 FAM20C HIVEP2 CDH13 HSP90B1 ABTB2 INTS6 NAV2 MYC SMAD3 LOXL2 SEPTIN9 AGAP1 AADAC SDK1 SIPA1L1 MAGI2 EIF2AK2 EXT1 EGFR TGFB1 ATXN1 HMGA2 PARP14 ZSWIM6
GPRC5A ADAMTS14 PPP1R15A SOS1 PRELID2 CACNA2D3 TGM2 PLOD2 GFPT2 LOX IFI44L NPAS2 GFPT1 SOD2 P4HB VEGFA ALCAM ASPH RPL31 SP100 CAMK1D ATG7 SLIT2 DSCAM RABGEF1
EFCAB13 BIRC3 TAS2R14 ECE1 SQSTM1 RPS25 MX1 DOCK5 PRH1 LAMC1 VCL ASCC3 GALNT18 RUNX1 IFI6 ITPR1 HIP1 RBMS3 NHS CEP250 ZNF638 CANX PLEC PFKFB4 RPL35A
SLC5A3 SHISA5 HNRNPA2B1 CCDC138 ARHGAP22 NFE2L1 SLC6A6 MCL1 NDRG1 HM13 LARP1B RARB ARFGEF3 DHRS3 CCSER1 GLS2 PYGL EZH2 LPP TTC3 NUFIP2 SMYD3 MAML3 DENND1A AVIL

Decreased expression (100):
GAPDH NAMPT PTPN12 TMSB10 CD55 FN1 OSMR FTL RICTOR ZEB2 S100A6 DPYD SERPINE2 AKAP12 ABCA1 VIM KDM2A HIF1A RAB27B ZMYND8 RBM39 MEF2A ARHGAP5 SPRED2 RPS6KA3
NPC1 ATP13A3 ELL2 GLCCI1 TFPI2 MAP1B NPEPPS IQGAP1 JMJD1C AKAP13 BASP1 ZFP36L1 SCD NR3C1 SNX9 PELI1 PNRC1 HAS2 CNOT2 RPLP1 MAP3K2 ANK3 UBA6 RNF24 TIMP1
POTEF SIK3 SEMA3A RBMS1 EGR1 LMAN1 WSB1 LOC112694756 NRP1 ANKRD28 RAB1A CDH2 ITGAV HEG1 RB1CC1 RAP1B RPS21 SREBF2 USP3 ADD3 ARID3B KLF6 LTBP1 MECOM OXSR1
TPI1 STRN3 DAAM1 RASSF8 RUNX2 PTBP2 EDIL3 SOX4 RBPJ SYAP1 TSPAN5 RALA PCNX1 DNAJC1 KDM3A PTMA KMT2C PSD3 RPS3 PFN1 GSTP1 ABI1 USP34 LRRFIP1 TRPS1
